Gene set: Prmt4Kd Cord Derived Cd34 GSE46056 1
Species: Homo sapiens
Database: Enrichr library RNAseq Automatic GEO Signatures Human
Study: GSE46056
Set type: genes differentially expressed between conditions of a GEO RNA-seq study

Up-regulated or higher (250):
ABCA1, ACBD5, ACSL1, ACSL4, ACVR1, ADAM23, ADAMDEC1, ADGRE1, ADM, AGPAT4, ALDOC, AMPD3, ANPEP, APBB1IP, APOL2, ARAP3, ARHGAP12, ARHGEF17, ARID4A, ARL8A, ASCL2, ATG14, ATOSB, ATP1B1, BACH2,
BAZ2A, BHLHE41, BMP6, BNIP3, BROX, C12orf76, C19orf38, C3, CASP4, CBX7, CCL3L3, CCPG1, CD22, CDK17, CDKN1C, CEBPA, CEBPD, CERK, CLASP1, CLEC12A, CLEC2B, CNST, CNTNAP2, COL24A1, CRACDL,
CRBN, CREBRF, CRHBP, CRK, CTIF, CTSA, CTSF, CXCR4, DCTN4, DENND5A, DIRAS1, DLG5, DLL1, DNAJB2, DSC2, DUSP3, DYNLRB1, DYRK1B, EGLN1, EPB41L3, ERG, EVI5L, FAM107B, FCGR1BP, FNDC3B,
FOXO1, FOXO4, GAB2, GBP2, GIMAP1-GIMAP5, GIMAP8, GNPTG, GRAMD1A, GRINA, GRK4, HBP1, HCAR3, HMCN1, HMGCL, HOMEZ, HSD17B10, HTATIP2, IFIT2, IFIT3, IL17RA, IL6R, INSIG1, IRAG2, IRAK2, IRF8,
ITGA5, ITPR1, KAT2B, KDM2A, KDM6B, KIF3C, KLHDC8B, KLHL24, LAIR1, LAMTOR3, LILRA2, LILRB1, LILRB2, LRSAM1, LSS, MAGED2, MAGI2, MAN1A1, MANBA, MAP1A, MAP3K12, MAP3K3, MAP4K2, MKRN1, MN1,
MS4A7, MTCL1, MXI1, MYO1F, NATD1, NBL1, NCOA3, NDRG1, NECAB3, NPDC1, OAS1, OLR1, OPRL1, OPTN, OSER1, P2RX4, P2RX7, PACS1, PANX2, PBXIP1, PCMTD1, PFKFB3, PFKFB4, PGK1, PIK3IP1,
PIP4P1, PIP5K1C, PLCB1, PLCL2, PLD2, PNPLA6, POLL, PRMT2, PSTPIP1, PTAFR, PTPRC, PTX3, PYGL, QPRT, RALA, RAP1GAP, RASGRP4, RASSF2, RASSF8, RB1CC1, RDX, RFFL, RHOBTB1, RHOQ, RIMKLA,
RIOK3, RIPOR2, RIT1, RP11-295K3.1, RPS6KA2, RPS6KC1, RRAGD, RUNDC3A, S1PR1, SAMD9L, SAT1, SBF2, SEMA3A, SEMA6D, SERTAD2, SESN3, SEZ6L2, SIGLEC15, SLC16A3, SLC1A3, SLC30A1, SLC45A4, SLITRK4, SMURF2, SNTB1,
SNX15, SORBS3, SOX4, SQOR, SS18, ST3GAL5, TAB2, TAOK3, TAPBP, TBC1D17, TBC1D2, TCEA2, TES, TFE3, TFEC, TGFBR2, TGIF2, TIMP2, TLR2, TMCC3, TMEM170B, TMEM65, TMEM86A, TMF1, TMOD2,
TNFAIP1, TNFRSF1A, TNFSF13B, TNRC18, TP63, TPRG1L, TRIB1, TSC22D1, TSC22D3, TTC3P1, UCHL1, ULK1, USF2, VLDLR, VNN2, VPS13C, WASHC2C, WIPF3, ZBTB4, ZBTB47, ZFAND3, ZFAND6, ZFYVE1, ZNF704, ZNFX1

Down-regulated or lower (250):
ACOT7 ADIPOR1 AGPAT1 AKAP1 ANKRD27 APOLD1 ARHGAP19 ARMC10 ARPP19 ATAD2 ATP13A3 ATP5MC1 BARD1 BOP1 BRCA1 BRI3BP BSG C4orf46 C9orf78 CALM1 CAPZA1 CARM1 CARNMT1 CBFB CCNB2
CCNE1 CCNE2 CD320 CD84 CDC25C CDC45 CDC73 CDCA3 CDCA5 CDK2 CDYL CENPN CENPU CENPV CEP78 CFL1 CHAF1A CHAF1B CHEK2 CHUK CIP2A CKS1B CLEC11A CLSPN CMAS
COX10 CSF2RB CTD-2116N17.1 CTDSP1 CTPS1 DBR1 DCLRE1B DCUN1D1 DDX39A DHX16 DNAJA3 DUT DYNC2I2 E2F7 ECH1 EDEM1 EDEM3 EMC4 EML4 ENTPD7 EOGT ERH ETV4 EZH2 FAABTP
FAM217B FAM234B FANCI FBXO25 FBXO5 FECH FEN1 FJX1 FOXM1 G3BP1 G3BP2 GALK2 GGH GNB2 HACD1 HACD3 HADHB HIPK3 HMGN5 HMMR HNRNPA2B1 HYOU1 ICMT IGLV3-21 INCENP
IQGAP3 KAT7 KCNK5 KCNQ5 KIF22 KIF2C KIF3B KIF4A LAT LCP1 LETM1 LIG3 LMNB1 LRRC58 LSM11 LSM6 LTB MAD2L1 MAGT1 MCM10 MED20 METTL1 MRPS24 MTFR2 MTMR12
MTRR MYCBP MYH10 NAA38 NAA50 NAF1 NAP1L4 NCAPD3 NCAPG NCAPH NCR3 NDC1 NDC80 NEDD1 NEMP1 NFATC3 NGRN NRM NUCKS1 NUP188 NUP205 NUP88 NUS1 NUSAP1 OIP5
OXCT1 PCGF5 PCLAF PDIA4 PFAS PIGW PIP4K2B PJA2 PLK4 POLA2 POLD1 POLD3 POLE2 POLR1A PPIA PPP2R1B PPT1 PRKAR2A PRPS1 PRPS2 PRR9 PTBP3 PTER PTTG1 PUS1
PUS7 RAB1B RACGAP1 RAD51 RAD51AP1 RAF1 RANBP1 RCC2 RDH11 RECQL4 REEP4 RFC3 RFC4 RFC5 RMND5A RRP15 RUMY1 RUMY2 RUMY3 SAXO6 SERINC3 SGO1 SKA3 SLC20A1 SLC20A2
SLC25A15 SLC29A1 SLC35A4 SLC35C1 SLC5A6 SNRNP25 SNRPA1 SNX17 SPDL1 SPOP SPTSSA SRSF2 SRSF7 STARD7 STX12 TARS3 TCF19 TEDC2 THOC6 TLCD3A TMEM106B TMEM109 TMEM127 TMEM141 TMEM245
TMEM41A TMPO TNFRSF21 TOR2A TRIM14 TRMT6 TTF2 TXNDC12 UBE2K UBE2S UBE2V2 UBP1 UBQLN4 UHMK1 UHRF1 USP1 USP14 VAPB VDAC1 VDAC2 WDHD1 WDR36 WDR77 YWHAH ZC3H7B
